Organism: Homo sapiens
Source: Enrichr library LINCS L1000 Chem Pert
Set type: genes differentially expressed after treatment with a drug or compound
Resource: https://clue.io/

Up-regulated or higher (50):
- SIKE1 (suppressor of IKBKE 1)
- NALF2 (NALCN channel auxiliary factor 2)
- ADAM20 (ADAM metallopeptidase domain 20)
- HEXIM1 (HEXIM P-TEFb complex subunit 1)
- ICAM3 (intercellular adhesion molecule 3)
- DDB2 (damage specific DNA binding protein 2)
- PTK2B (protein tyrosine kinase 2 beta)
- ATP6V0E1 (ATPase H+ transporting V0 subunit e1)
- SNCA (synuclein alpha)
- USP14 (ubiquitin specific peptidase 14)
- NOTCH1 (notch receptor 1)
- CCL25 (C-C motif chemokine ligand 25)
- CCKAR (cholecystokinin A receptor)
- STK10 (serine/threonine kinase 10)
- NPHP4 (nephrocystin 4)
- PTGDR (prostaglandin D2 receptor)
- ADH5 (alcohol dehydrogenase 5 (class III), chi polypeptide)
- CYP2W1 (cytochrome P450 family 2 subfamily W member 1)
- TRIM13 (tripartite motif containing 13)
- MNAT1 (MNAT1 component of CDK activating kinase)
- CDC14A (cell division cycle 14A)
- FBLN2 (fibulin 2)
- JUN (Jun proto-oncogene, AP-1 transcription factor subunit)
- C2CD5 (C2 calcium dependent domain containing 5)
- CCND2 (cyclin D2)
- CBLL1 (Cbl proto-oncogene like 1)
- NR3C1 (nuclear receptor subfamily 3 group C member 1)
- FBXL12 (F-box and leucine rich repeat protein 12)
- APOA1 (apolipoprotein A1)
- EIF4G3 (eukaryotic translation initiation factor 4 gamma 3)
- CREBBP (CREB binding lysine acetyltransferase)
- CDC14B (cell division cycle 14B)
- BTBD2 (BTB domain containing 2)
- HIGD1B (HIG1 hypoxia inducible domain family member 1B)
- TP53BP1 (tumor protein p53 binding protein 1)
- SLC3A2 (solute carrier family 3 member 2)
- ERG28 (ergosterol biosynthesis 28 homolog)
- SPAG7 (sperm associated antigen 7)
- GNL3L (G protein nucleolar 3 like)
- ASB4 (ankyrin repeat and SOCS box containing 4)
- DCAF10 (DDB1 and CUL4 associated factor 10)
- ADGRG1 (adhesion G protein-coupled receptor G1)
- ABCE1 (ATP binding cassette subfamily E member 1)
- SORBS3 (sorbin and SH3 domain containing 3)
- CRBN (cereblon)
- ANP32A (acidic nuclear phosphoprotein 32 family member A)
- EHD2 (EH domain containing 2)
- L1CAM (L1 cell adhesion molecule)
- COL8A2 (collagen type VIII alpha 2 chain)
- CASKIN2 (CASK interacting protein 2)

Down-regulated or lower (34):
- ACSBG1 (acyl-CoA synthetase bubblegum family member 1)
- ALX3 (ALX homeobox 3)
- AMACR (alpha-methylacyl-CoA racemase)
- AMDHD2 (amidohydrolase domain containing 2)
- ANO10 (anoctamin 10)
- ARHGAP33 (Rho GTPase activating protein 33)
- ARHGAP35 (Rho GTPase activating protein 35)
- ATP2B3 (ATPase plasma membrane Ca2+ transporting 3)
- ATP2C1 (ATPase secretory pathway Ca2+ transporting 1)
- AURKA (aurora kinase A)
- BCLAF1 (BCL2 associated transcription factor 1)
- BHLHE40 (basic helix-loop-helix family member e40)
- CA4 (carbonic anhydrase 4)
- CARMIL1 (capping protein regulator and myosin 1 linker 1)
- CDH17 (cadherin 17)
- CHMP1B (charged multivesicular body protein 1B)
- CHMP6 (charged multivesicular body protein 6)
- DDIT4 (DNA damage inducible transcript 4)
- EN1 (engrailed homeobox 1)
- EN2 (engrailed homeobox 2)
- ERG (ETS transcription factor ERG)
- FAM149B1 (family with sequence similarity 149 member B1)
- FAM153A (family with sequence similarity 153 member A)
- FERMT2 (FERM domain containing kindlin 2)
- FMO2 (flavin containing dimethylaniline monoxygenase 2)
- GPC1 (glypican 1)
- HDAC6 (histone deacetylase 6)
- HMBS (hydroxymethylbilane synthase)
- NABP1 (nucleic acid binding protein 1)
- NOS3 (nitric oxide synthase 3)
- NRAS (NRAS proto-oncogene, GTPase)
- PRR16 (proline rich 16)
- SH3BP5 (SH3 domain binding protein 5)
- SMNDC1 (survival motor neuron domain containing 1)

Set: CPC013 HT29 6H-BRD-U37049823-10.0
